# AD Down-Regulated Genes In Choroid Plexus GSE110226

Organism: Mus musculus
Source: Enrichr library HDSigDB Mouse 2021
Set type: gene signatures collected for Huntington's disease research
Resource: https://www.hdinhd.org/

Genes (686):
Pigb, Bbs2, Mocs3, Nmnat3, Art3, Mtch2, Ska2, Slc38a6, Slc35a1, Hdc, Sybu, Kctd3, Ttc8, Ctbs, Upf3a, Shroom4, Lypla1, Tmem185a, Adamtsl1, Necab1, Ttc12, Necab2, Ppip5k2, Rcn2, Folr2,
Arhgap12, Arl4a, Tmem231, C1qbp, Fmc1, Tmem67, Hlf, Kank4, Ccdc60, Parp1, As3mt, Gpc3, Sfrp2, Ramacl, Tmem14a, Col10a1, Dtd2, Ssr3, Kif20b, Atg10, Slc18b1, Meltf, Golga2, Uqcrq, Ak8,
Dstn, Shprh, Septin2, Eml4, Mrps16, Acat1, Tasp1, Nap1l3, Akap7, Wdr26, Nudt21, Dnph1, Cyb5d2, Adk, Hmgcll1, Net1, Rhobtb1, Pacrg, Tcf21, Gfm1, Cd300lg, Homer1, Sri, Unc5c, Morn2,
Trpm3, Rnf14, Tusc3, Ankrd7, Rabgap1l, Gstm2, Zcchc4, Isca1, Mrps33, Heg1, Rbm8a2, Cfap300, Dzank1, Zbtb20, Calb1, Tab3, Ctsg, Efcab6, Pih1d2, Itfg1, Fbxl2, Asb9, Peg3, Mgmt, Smc6,
Agbl2, Mdh1b, Lpar3, Sostdc1, Ptgdr, Pdcd2l, Armc8, Micu3, Cacna2d3, Rpl15, Plaa, F3, Ntrk2, Anxa4, Tmem218, Olfml1, H4c14, Nudt12, Ccna1, Dct, Atp8a2, Spin4, Mindy3, Fgl2, Trpc6,
Rergl, Gbp11, Caprin1, Ak1, Hoatz, Dnai3, Htr2c, Pfn2, Chp2, Scfd1, Tsen2, Ggta1, Nt5dc1, Secisbp2l, Spg7, Rmdn1, Pik3r1, Pigx, Sdhaf4, Ceacam2, Sub1, Ppm1b, Npr3, Ndfip1, Tmem88,
Meox2, Slc26a7, Wdr17, Ate1, Tarbp1, Klhdc8b, Pex3, Eml5, Fah, Ccdc171, Henmt1, Snx29, Rbm41, Suclg2, Vcam1, Trub1, Opa1, Ccdc8, Nudt10, Tfam, Rbm4, Wnt9a, Gbp2b, Snrpn, Nsl1,
Nlgn1, Spryd7, Smim8, Rnft1, Exoc6, Ptgfr, Ugt3a2, Tram1l1, Mipep, Kyat3, Atp9b, Mmp14, Cd96, Dbr1, Alg13, Rab37, Fbxl5, Tlcd1, Pcdh7, Cfap161, Cntln, Hsd17b12, Tor1aip1, Ipp, Atp2c1,
Tmc7, Reep3, Rsph4a, Rpe65, Slc25a13, Mrln, Vezt, Cdc42ep3, Cdc23, Dlat, Snx4, Hfe, Pigm, Ahcyl2, Apobec4, Gart, Slc7a11, Dzip1l, Uprt, Shtn1, Lrpprc, Lingo2, Hormad2, Nbeal1, Cyb5r2,
Spag16, Lrrc17, Vps4b, Mark1, Scp2, Paip1, Efhc2, Mkks, Bphl, Hesx1, Commd8, Ola1, Ebag9, Ebf2, Tmem128, Cpne3, Slc35e3, Samd12, Nme5, Cyb5b, Erlin2, Calcrl, Psma5, Prss23, Saxo6,
Dnah12, Rab11a, Tomt, Cd248, Fancf, Klhl13, Slc5a5, Colq, Cdnf, Cebpzos, Nqo1, Ptprn2, C1qtnf7, Vma22, Mal2, Crhbp, Cpa3, Slc15a1, Slc20a2, Slc47a1, Taf7l2, Dr1, Wdr93, Nmnat2, Akap14,
Eny2, Dlgap3, Lrba, Gzma, Dab2, Acsl6, Ctso, Slc40a1, Il5ra, Flrt3, Agps, Pdgfc, Slc2a12, Col19a1, Dand5, Prnd, Tmem267, Dusp19, Itgb7, Lgmn, Meaf6, Adamts12, Drc2, Lyplal1, Spef2,
Fam161b, Agk, Lgr4, Prkg1, Scoc, Fuca1, Egfl6, Mcm9, Gpr180, Amacr, Kcnj13, Apoa1, Spag6l, Mme, Fbxo15, Abca5, Abhd11, Actr8, Ak7, Taf4b, Igsf1, Cimap1c, Mapda, Ell3, Gstm7,
Pgap1, Rtn4ip1, St6gal2, Tmem150c, Angel2, Lgals12, Glb1l, Islr, Myoz3, Cyp4x1, Fam221a, Ptprb, Dnah14, Tm6sf2, Skida1, Crispld1, Ppp1r2, Nr3c2, Lias, Tmem232, Hpgds, Ankrd45, Sgk3, Tmem106b, Trappc13,
Tceal8, Lrrc34, Dtwd2, Plekhg5, Ulk2, Hemk2, Glt8d2, Dld, Spag8, Aifm3, Lamb1, Abcg2, Adam12, Iqcg, Rinl, Pdgfrl, Shisa3, Gulp1, Nipsnap2, Zmat1, Sspn, Exosc6, Bex6, Iqub, Tatdn3,
Tmem17, Tenm2, Fbxo3, Dpy19l2, Bub1b, Fastkd1, Arhgef28, Senp7, Trdn, Kdm1b, Fam227b, Mcmdc2, Cysltr1, Dhrs11, Slc30a1, Impact, Ttk, Cep83, Slc38a4, Suox, Pccb, Fundc1, Nup37, Slc4a8, Cfap47,
Ift52, Gtf2ird2, Armcx5, Carmn, Ogn, Matr3, Ift81, Trappc6a, Sh3d19, Mroh8, Dmac2l, Gstcd, Npnt, Pde5a, Ptprn, Nhs, Pex11b, Ndufa5, Esco2, Tmem182, Tmem237, Zc2hc1a, Rimklb, Dph6, Bet1,
Ss18, Bmp6, Ift56, Nanog, Tubgcp5, Itih5, Rsrp1, Chodl, Selenop, Tspan8, Ibtk, Rspo3, Mylk4, Antxr1, Fpgt, Oxnad1, Dmgdh, Cfap73, Ccdc170, Pus10, Dync2li1, Kazald1, Cops8, Slc26a2, Nipsnap3b,
Rnf5, Ankrd28, H4c2, Acadsb, Eif5a2, Cab39l, Ephx2, Zcrb1, Cep68, Nhsl1, Septin11, Slc35f5, Ppp1r1c, Ankrd50, Med14, Aktip, Ecm2, Dmac1, Kl, Ccnj, Brwd1, Prss35, Me1, Ndufb5, Cct6b,
Cd36, Coq10a, Copz2, Mpped2, Slc30a3, Reep1, Rhno1, Zmym6, Gbp7, Sdhd, Qtrt2, Angptl3, Cfap126, Wls, Faim, Lyrm7, Cep57l1, Thsd4, Paqr7, Eml1, Ica1l, Cul2, Atp23, Abraxas1, Slc35g1,
Rwdd2b, Treml4, Deup1, Cbln4, Cfap57, Kcnu1, Arhgap28, Nrep, Maf, Dbt, Mtbp, Sfrp4, Lyrm9, Lca5, Add3, Arpin, Cgref1, Slc16a14, Sohlh2, Eno4, Ptn, Spag1, Gcc2, Cirbp, Cabcoco1,
Pofut1, Naglu, Cmbl, Rpgrip1l, Abi3bp, Fmo1, Rrm2, Ccdc39, Uaca, Dnaaf4, Bpi, Usp51, Igsf10, Frk, Ift70a2, Cpa4, Gpha2, Emcn, Polk, Tm7sf2, Asf1a, Ssx2ip, Crot, Mns1, Gabrb2,
Zwilch, Pacrgl, Dap3, Epm2aip1, Nek11, Aph1b, Selenbp1, Ddx52, Trim45, Itch, Prorp, Srbd1, Ramp2, Phf14, Dus4l, Tmem37, Lactb2, Ankra2, Tspan6, Tmem168, Epas1, Srsf3, Nsd2, Ctxn3, Yeats4,
Etfbkmt, Clasp2, Abhd10, Fam81b, Ptger3, C1galt1, Slc16a2, Rtraf, Wdr35, Mael, Tctn1, Rbm4b, Tmem161b, Pex7, Coq3, Dnajc30, Drc8, Fech, Cox15, Aldh1a7, Gpatch2, Prepl, Fsbp, Sdhaf3, Defa31,
Nat1, Orai3, Aldh3a1, Col9a1, Atpaf1, Phkb, Tmem38b, Pcbd2, Taf9b, Ciao2a, Tmem116, B3galnt1, Npy2r, Cradd, Fbxl13, Sidt1, Itga8, Adh5, Slc4a5, Rad52, Cetn3, Sdccag8, Pphln1, Dnaaf1, Adamts6,
Clhc1, Snrpf, Dmkn, Osr1, Ift57, Cplane1, Gnai1, Tada3, Ankrd29, Oxct1, Chrm2, Capsl, Rab2a, Mlf1, Klhdc7a, Jam2, Spats1, Bmp5, Slc26a4, Tmx4, Rfxap, Prmt6, Rnf170, Carf, Cimap3,
Ppp1r42, Nhlrc1, Dmrt1, Alkbh8, Eef1a1, Zbtb3, Ndufs1, Cep97, Caap1, Anapc1, Mtpap, Wdpcp, Ttll9, Hddc2, Ghr, Thnsl1, Brox, Naalad2, Spa17, Paics, Pigz, Fam76a, Kif9, Cimip2b, Cttnbp2,
Armc2, Uqcrc2, Tmprss3, Nrp1, Rbm3, Nubpl, Pecr, Smim12, Abcc4, Capn7, Trdmt1

Study: GSE110226
